Organism: Homo sapiens
Source: Enrichr library LINCS L1000 Chem Pert
Set type: genes differentially expressed after treatment with a drug or compound
Resource: https://clue.io/

Up-regulated or higher (99):
UGCG ADCYAP1 CHD8 BAG4 PMVK ADH5 EI24 C1orf116 RAD9A COLQ DSTN ART1 PWP1 ARID5B GHRHR TOR1AIP1 FOXC2 NHLRC2 BNC2 HNF4G CRYGB CENPF IL16 COPZ2 FGF13
ATP2B1 XBP1 FER GULP1 COL2A1 RAB5A CA4 CCND2 FGF6 C11orf71 H2BC4 ADSL TRIM13 SYK CA14 CCL25 ARID1A G6PC2 PGM5 EHD2 EPHA3 DHRS7 NOX4 GPR107 CDC14B
CACNA1I DNAH9 CEACAM21 CALU TAF1A CDC20 PTPRF CACNG4 FMO2 FGF5 NUDT7 ODR4 HOMER2 FAM174C BTN2A2 COLEC12 HNF4A HIP1R ELAC2 DYRK2 SPAG7 GZMA LINC00115 CCDC59 AIFM1
FRY EIF1AX APBA1 GTF2E2 PNP HINT1 SZRD1 OSGIN1 CACNG5 AK2 AKR7A2 PRCP F11R HAVCR1 EPB41L2 CARMIL1 CALM1 DTNA GAR1 HDAC6 ADAMTS7 AMDHD2 RAD50 ATXN10

Down-regulated or lower (79):
AATF, AGGF1, AHNAK, ALDH9A1, AMZ2, AOAH, ARID3B, ATP2C1, ATP6V0A1, ATP6V1E1, BABAM2, BCKDHB, C6orf47, CASC3, CBX3, CDHR1, CDK4, CENPC, CHD5, CIZ1, CLEC1B, CLTA, COPB2, CORIN, CPA2,
CRYBB1, CYP2R1, DBR1, DNAJB1, DUSP4, EED, EIF3M, EML3, EPOR, ETHE1, FAM135A, FAM182B, FZD9, GABRR2, GPER1, GPR135, GPR85, GRID2, GTF3A, H2BC8, HDLBP, HFE, HLF, HLTF, HMG20B,
HSD17B12, HSPH1, HUS1, IL6ST, INF2, KERA, KIFBP, LIG1, MACF1, MELK, NGRN, NOTCH1, NPHS1, NPHS2, PLPP1, PTPRJ, RNF19A, SCRN1, STAT3, STAT5B, TIMM9, TMEM258, VCAN, XK, ZNF783,
ZNF79, ZNHIT2, ZNHIT3, ZNHIT6

Gene list: CPC007 MCF7 6H-emetine hydrochloride-10.0
